Organism: Homo sapiens
Source: Enrichr library LINCS L1000 Chem Pert
Set type: genes differentially expressed after treatment with a drug or compound
Resource: https://clue.io/

Up-regulated or higher (207):
SMA4, ORM1, TRA2A, COL1A1, LTBP1, CDH1, CES1, EIF5A, ADH1B, BEX1, CTNND2, PRKAR2B, FOSB, COL5A2, AQP1, GUCY1A1, ICAM3, XIST, TTC3, MAPKAPK3, TCF4, CLEC7A, PTGS1, DACH1, E2F2,
FMO2, BTG2, GPX3, IGKV4-1, CCL8, JUNB, GALNT12, ITGA8, CFH, CYRIA, ROBO1, TRH, ELN, CFLAR, SLC34A2, NHERF1, SCG2, PSENEN, AGT, TPGS2, SUSD4, RASGRP1, PARM1, EPB41L3, COL21A1,
PFKL, AOC3, TRBC1, ASMTL, IDO1, LOC100272216, CD200, CTSZ, TMEM259, TBC1D9B, IL1R1, NTS, IER3, LHFPL6, SORD, CSPG5, RTN1, ZNF331, SPARCL1, ALDH1A2, HSD11B1, CLU, JUND, INPP5F, STC1,
MN1, MSRA, EGR1, AEBP1, ASPN, PTN, MXRA5, SERPING1, GADD45B, NUPR1, SHC1, LYN, CPE, SEL1L3, MDM2, AMFR, NID2, C7, COG5, ZNF264, MAOA, NGRN, HP, EDNRA, LMO3,
MEIS1, ALOX5, PSMB9, GPR183, RGS5, CD1C, SH2D1A, CFD, CDH11, GREB1, FGL2, G0S2, PECAM1, PCOLCE2, PLAGL1, CALD1, ADD3, FBLN1, RBP1, WSB1, ATP2B1, DIRAS3, PTPRD, OLFM4, GLUL,
ALDH5A1, NCAM1, GUSBP3, CYBA, EGR3, PRKCB, EGR2, CILP, RUNX1T1, HCAR3, IFITM1, ADCY1, ATF3, NR4A1, TSPAN7, NR1H2, CRELD2, NR4A2, NAP1L3, IL6ST, LEF1, PDLIM5, STEAP1, CTSO, EGFL6,
CD99, KRT19, RPS5, CCN1, COL14A1, ATP1A2, DUSP1, PRAME, RAI2, CCND2, ATXN7L3B, GPM6A, GUK1, PLPBP, CPM, PEG3, SFTPB, AAMDC, ZSCAN18, SLIT2, BCHE, RRP12, SELENOP, SERPINA1, TMSB15A,
RHOBTB3, MAP7, FOS, KCNJ2, NBPF10, HIP1, PDE9A, GSTA4, SEPTIN6, SULF1, IGF1, SLPI, FGFR3, CCL19, ITM2A, ID4, LAMP3, TFPI2, MATN2, CXCL13, ST6GALNAC5, ESR1, ETS1, LRRC17, GPRASP1,
LCN2, GATAD1, FGG, BBLN, PHKA1, DSP, CKB

Down-regulated or lower (110):
- ACSL3 (acyl-CoA synthetase long chain family member 3)
- ADORA2B (adenosine A2b receptor)
- AKAP1 (A-kinase anchoring protein 1)
- ALCAM (activated leukocyte cell adhesion molecule)
- AMIGO2 (adhesion molecule with Ig like domain 2)
- ATMIN (ATM interactor)
- ATP1B1 (ATPase Na+/K+ transporting subunit beta 1)
- BASP1 (brain abundant membrane attached signal protein 1)
- BCL6 (BCL6 transcription repressor)
- BST2 (bone marrow stromal cell antigen 2)
- C6orf62 (chromosome 6 open reading frame 62)
- CA2 (carbonic anhydrase 2)
- CALML5 (calmodulin like 5)
- CCNB2 (cyclin B2)
- CD164 (CD164 molecule)
- CDC20 (cell division cycle 20)
- CDC25B (cell division cycle 25B)
- CHORDC1 (cysteine and histidine rich domain containing 1)
- CLTA (clathrin light chain A)
- CLTC (clathrin heavy chain)
- CSE1L (chromosome segregation 1 like)
- DNAJA1 (DnaJ heat shock protein family (Hsp40) member A1)
- DNAJA3 (DnaJ heat shock protein family (Hsp40) member A3)
- DNAJB6 (DnaJ heat shock protein family (Hsp40) member B6)
- EIF2S2 (eukaryotic translation initiation factor 2 subunit beta)
- FOSL1 (FOS like 1, AP-1 transcription factor subunit)
- FOXJ3 (forkhead box J3)
- GABRP (gamma-aminobutyric acid type A receptor subunit pi)
- GLS (glutaminase)
- HPGD (15-hydroxyprostaglandin dehydrogenase)
- HSPA8 (heat shock protein family A (Hsp70) member 8)
- HSPH1 (heat shock protein family H (Hsp110) member 1)
- IDH3B (isocitrate dehydrogenase (NAD(+)) 3 non-catalytic subunit beta)
- IDI1 (isopentenyl-diphosphate delta isomerase 1)
- IPO7 (importin 7)
- IRS2 (insulin receptor substrate 2)
- KLK5 (kallikrein related peptidase 5)
- KRT14 (keratin 14)
- KRT17 (keratin 17)
- KRT23 (keratin 23)
- KRT6B (keratin 6B)
- KRT7 (keratin 7)
- LDLR (low density lipoprotein receptor)
- MAVS (mitochondrial antiviral signaling protein)
- MED17 (mediator complex subunit 17)
- MELK (maternal embryonic leucine zipper kinase)
- MTCL1 (microtubule crosslinking factor 1)
- MTDH (metadherin)
- MYBPC1 (myosin binding protein C1)
- NNMT (nicotinamide N-methyltransferase)
- NOP56 (NOP56 ribonucleoprotein)
- NUP62 (nucleoporin 62)
- PACSIN3 (protein kinase C and casein kinase substrate in neurons 3)
- PANK2 (pantothenate kinase 2)
- PARP2 (poly(ADP-ribose) polymerase 2)
- PCLAF (PCNA clamp associated factor)
- PCNA (proliferating cell nuclear antigen)
- PKM (pyruvate kinase M1/2)
- PMP22 (peripheral myelin protein 22)
- PNP (purine nucleoside phosphorylase)
- PRPF4 (pre-mRNA splicing tri-snRNP complex factor PRPF4)
- PUF60 (poly(U) binding splicing factor 60)
- PUM1 (pumilio RNA binding family member 1)
- RAB14 (RAB14, member RAS oncogene family)
- RAE1 (ribonucleic acid export 1)
- RASSF2 (Ras association domain family member 2)
- RFTN1 (raftlin, lipid raft linker 1)
- RNASE1 (ribonuclease A family member 1, pancreatic)
- RNF6 (ring finger protein 6)
- RNPS1 (RNA binding protein with serine rich domain 1)
- S100P (S100 calcium binding protein P)
- SHB (SH2 domain containing adaptor protein B)
- SIRPA (signal regulatory protein alpha)
- SLC12A2 (solute carrier family 12 member 2)
- SLC16A3 (solute carrier family 16 member 3)
- SLC38A2 (solute carrier family 38 member 2)
- SLC5A3 (solute carrier family 5 member 3)
- SNRPB (small nuclear ribonucleoprotein polypeptides B and B1)
- SNRPB2 (small nuclear ribonucleoprotein polypeptide B2)
- SOX9 (SRY-box transcription factor 9)
- SRGN (serglycin)
- ST3GAL6 (ST3 beta-galactoside alpha-2,3-sialyltransferase 6)
- STK24 (serine/threonine kinase 24)
- STOM (stomatin)
- STOML2 (stomatin like 2)
- SYNCRIP (synaptotagmin binding cytoplasmic RNA interacting protein)
- TBC1D4 (TBC1 domain family member 4)
- TBL1XR1 (TBL1X/Y related 1)
- TCN1 (transcobalamin 1)
- TFAP2B (transcription factor AP-2 beta)
- TFAP2C (transcription factor AP-2 gamma)
- TGFBR2 (transforming growth factor beta receptor 2)
- TIMM9 (translocase of inner mitochondrial membrane 9)
- TM4SF1 (transmembrane 4 L six family member 1)
- TM9SF3 (transmembrane 9 superfamily member 3)
- TMEM97 (transmembrane protein 97)
- TNFRSF10B (TNF receptor superfamily member 10b)
- TOB1 (transducer of ERBB2, 1)
- TOP2A (DNA topoisomerase II alpha)
- TRIB3 (tribbles pseudokinase 3)
- TXLNA (taxilin alpha)
- TYMS (thymidylate synthetase)
- UBE2C (ubiquitin conjugating enzyme E2 C)
- VCP (valosin containing protein)
- VDAC1 (voltage dependent anion channel 1)
- VGLL4 (vestigial like family member 4)
- YTHDF1 (YTH N6-methyladenosine RNA binding protein F1)
- ZBTB18 (zinc finger and BTB domain containing 18)
- ZDHHC7 (zDHHC palmitoyltransferase 7)
- ZMYM2 (zinc finger MYM-type containing 2)

Gene set: LJP007 A375 24H-CGP-60474-10
